MAPK8 knockdown 96h HEPG2
Homo sapiens, Enrichr library L1000 Kinase and GPCR Perturbations

Set type: genes differentially expressed after knockdown, knockout, mutation or overexpression of the named gene
Resource: https://clue.io/

Up-regulated or higher (300):
INSR, FGF18, PRKG1, TAAR3P, KLF17P1, ZNF696, PCDHB12, VPS53, PIK3R3, ACVR1B, HNRNPH1, L3MBTL1, BAZ2B, NEU2, ZNF614, ZZEF1, HDAC3, RBM5, CHRNE, SCRN3, RPS4X, CDK20, GDPD2, GOLGA8G, PRPH2,
ABCA2, OR3A3, BTNL3, MAPK4, FOXD3, ATP2B3, DHX32, DHX34, P2RX6, TMEM94, ZNF236, IDUA, EFNA2, CSHL1, IGLV6-57, CCDC93, TULP1, HDGFL3, NCLN, POMC, OR1A2, OSBPL7, LPAR4, CREBZF, CELF3,
HOXA3, SIGLEC8, HCN2, VPS13C, NR5A1, ATG4B, BTN2A3P, TSHZ2, OGT, RPL23A, SLC24A1, IKZF4, PFKFB2, RAB26, MAPK8IP1, PRUNE1, NLGN3, ZNF221, AMBRA1, ZNF132, HES2, TBC1D29P, KIF25-AS1, DLG4, RING1,
PNLIPRP2, MNAT1, PDC, ANKRD26, LFNG, LOC100129648, PKN2, IGH, NEUROG3, SLC26A1, ADAMTSL2, DHX16, HIC1, MED25, SIK2, NYX, ATOH1, GPR135, GPR173, ARNT, SYF2, WDR55, ZKSCAN8, PCDHGA9, ABCA11P,
GPATCH2L, SNHG20, EHMT2, PWAR5, SART3, LOC100131510, TUBB7P, PCDHA10, OGFR, PADI3, CCR8, PCDHB11, USP24, LMAN2, RPIA, DIAPH2-AS1, TAOK2, C1orf159, KCNJ5, BOK, TTLL4, BEGAIN, H2BC15, FMO6P, CA6,
KLHL23, EED, SSTR4, LHB, PLA2R1, RAB40AL, ABT1, DNASE1, FER1L4, VPS45, SPATA6, CXXC1, RFX1, TAF9B, ZNF224, MYF5, RPL9, SCN10A, MS4A5, RREB1, CETN3, MAU2, SAMD14, GAB1, ANKRD12,
APAF1, ADAM22, RPL7A, TMEM63A, ABCC8, RPS6, PRPF38B, PCDHGA11, E2F4, DTX3, RBM26, SYK, HMHB1, SLC6A2, FNDC4, CFHR2, EWSR1, PDE1B, PPP2R2B, TRA2A, RAI1, GRIN1, PCDHB8, CADM4, PRKCE,
TNN, GOLGA2P5, TBR1, HCG4B, TBX10, GALR3, KMT2D, ZFP2, SLC9A3, FLJ20712, GNAT1, TACR1, S1PR2, NDST2, LOC441204, OR2J2, ZNF768, GNRHR, CNR1, CCDC82, LOC100506571, KLRC4, SOX21, TECTA, FSHB,
SSTR3, ZNF10, NENF, P2RX3, ETV1, ADGRB3, ATF2, CYLD, B3GALT1, LINC00652, AGGF1, PDZD7, ZNF235, CRHR1, MAST1, P2RX2, SYT5, MLN, MEP1B, ZNF446, CFAP44, DNAJC4, PRO2964, PRPF40A, RPS14,
SOX2, CACNB2, TBX2, RNF122, MAPK11, CDK5R2, DLGAP1, PDIA2, ZBTB7A, CDON, GH2, OR3A2, ZNF764, SYN2, LATS1, ZNF771, CACNA1I, EPB41L5, PCDHA2, AVPR1A, FRMPD4, DHRS12, BFSP2, GOSR2, WNT2B,
DAB1, ZBP1, ZBTB40, HBB, TRGV5, TLL2, SLITRK5, ACTR8, MCF2, TPSG1, CYP2A7P1, NOVA2, ZNF839, PHF1, MAML1, DRD2, HOXA4, FKRP, NEUROD4, PDCD1, CRX, NOS1, PDE7B, FUBP1, EMX1,
SARS1, CCDC181, BLTP1, SPIDR, SERGEF, PDE6H, FFAR3, SPIN2A, KIF26B, KCNJ13, ZC3H15, GPR39, JAK3, NUDT13, PPAN, RGS6, PCNX1, NPY4R, ZFYVE16, MKS1, RPL30, PCDHA3, CRYBA4, TMPRSS5, FZD7

Down-regulated or lower (300):
PDHA2, CEMIP2, DGKE, HMGXB3, ANXA2P1, KPLCE, NDEL1, PHLDB1, ZMAT4, GABRG3, HSD17B14, SCN2B, TRBV10-2, CER1, LRRC20, RPL21, ROPN1B, SARS2, KIR3DX1, OR5I1, ITGB1BP2, YJU2B, DMAC2L, SNTB2, PRAMEF11,
POLR3F, FN3KRP, PBRM1, KRT8P12, LCAT, AP5S1, KLHL1, POFUT1, SF3B3, NKRF, CPNE6, KCNK7, ACTR1A, RGR, VAMP7, TMEM156, SIRPB1, ATP2A2, SRP72, MASP1, TRIM29, OAZ3, GPR107, ZBTB14, THOC5,
BAZ1A, SIGLEC7, NIN, TBL1Y, FLJ21369, PES1, ADAMTS20, NSFL1C, DNAJB12, FRS3, LOC57399, ACAP2, TRPC7, KIF24, ITPR3, IGF2R, APEX1, LARP4B, DOCK5, KLHL21, SMIM2, KRI1, DCAF10, AKAP4, HSPA1L,
NAAA, FGD6, HTR1D, S100A4, FLJ11292, BLVRA, SLCO5A1, TREX1, FTL, C5AR2, EFCAB6, LRP6, GP6, NUDT7, MVP, CPLX2, TRIM46, SLC25A40, ALX4, ESS2, FGF23, IL12B, TLX1, TADA3, PFN1,
LAMB4, IL4, PPP2R5A, C8ORF60, CSTF1, PPP4R2, EDEM1, XRCC6, FOXL1, MEPE, SLC5A4, ZIC4, AURKC, MMP20, CYLC1, GALNT6, SMARCC1, IL22, RPS19, ATOSB, VPS26C, DUT, HSPA8, CCDC9, MON1B,
BLOC1S1, FOXD2, PSMD7, CSTB, ICMT, LRP5L, GAPDH, CXCL2, CYP2D6, TBX6, IFNA7, OR7E24, GJA9, ALK, PACS2, SLC7A5, UNC45A, HPS6, PCTP, HROB, USP14, MTMR8, KBTBD4, NF2, H4C13,
SPTLC3, GET1, C3orf36, MYH7B, OR1G1, TRMT61A, SH3TC2, JMJD7, MBL1P, OR7E156P, CNGB3, ANXA13, DRG1, RORB, RRP7A, MED8, SPOUT1, CDCA4, FGF16, LOC100128640, RPL39, GCGR, CRH, CHMP2B, ASAH1,
RPS23, GABRB2, INVS, CDY1, RRP1B, DUSP21, HYDIN, HRC, WWC2, LRRC23, LRAT, YWHAQ, WDTC1, POU3F4, RPL10A, LRIT1, FBXO41, PSMD11, KCNH1, CHIA, FOXA2, XCR1, MBNL1, PSME1, TIMM50,
PEPD, GRAP2, RNASEH1, RRAGA, KEL, ZNF280B, MYL4, FAM66D, PDXK, DNM1, POLDIP3, BRAF, HMGXB4, RASL11B, KLF15, PGRMC1, KCNQ3, RNF123, FBXO22, UBL4A, MCM3AP, CEP250, ASMT, IDH1, IFNA21,
HYAL2, ESR1, TRAM2, FBP2, NMRK2, AOC2, KIFC3, GSTCD, ADAM20, VPS33B, RGSL1, CACNB1, TIMM8A, ADAM10, GLE1, ITPK1, DTNB, OR2S2, ATMIN, YIF1B, CACNG1, NUP214, AFF3, SSTR5, RPLP1,
KLHL35, NR2E3, LYZL6, ASPA, METTL13, CFL1, PUM2, CCDC57, ADCY10, GDF15, CNTN5, RASL12, TFIP11, RHD, ADAMTS8, PMF1, ZNF280A, KEAP1, ADAM18, GPR45, PCNA, RBMS2, COL1A1, PDE11A, SSTR1,
LSM14A, UGGT1, VSX1, RTCB, DDX28, SGPL1, FN1, RPUSD2, SF3A1, THPO, CDC123, RPSA, HCRT, PPARD, CAPN1, ANXA2P3, NUBP2, POLR2I, NOP56, LRTM1, CDH20, COPS7A, HS3ST3B1, AVPI1, LOC400084
